Organism: Homo sapiens
Source: Harmonizome dataset Carcinogenome Chemical Perturbation Carcinogenicity Signatures
Set type: small molecule perturbation
Association: gene-small molecule perturbation associations by differential expression of gene following small molecule perturbation
Measurement: gene expression by L1000 assay

Increased expression (25):
PPARG, MAP7, RRAGA, DIPK1A, HERC6, RPP38, CBR3, LOC122526780, NR1H2, ATP11B, DYNLT3, ADRB2, TIMM17B, NUDT9, LSR, HLA-DRA, HEBP1, ZFP36, PLSCR3, NENF, NOSIP, PRR15L, CEMIP2, LCN2, HBA1

Decreased expression (24):
IARS2, TSEN2, TLR4, HMGCS1, ACOT9, ST6GALNAC2, DNM1L, CASP7, PKIG, LDHD, ZMIZ1, NRIP1, CCNB2, PECR, HERPUD1, HSD17B11, CNDP2, KDM3A, PLEKHJ1, PPP2R5E, DDX3Y, PPOX, C2CD5, ADI1

Gene list: CRCGN010_HEPG2_24H:N18
cupferron 1.24 um perturbation at 24 h in HEPG2 (Carcinogenome)
